MYB (DataSet_01_48)
Homo sapiens, KnockTF

Method: differential expression after knockdown or knockout of a transcription factor or cofactor; direction is not given

Most changed genes, in the source's order (500):
S100A8, CEACAM8, S100A9, CHI3L1, BPI, CEACAM6, HBE1, SERPINB2, MNDA, FBN2, FCN1, ANXA3, PTX3, JDP2, P2RY14, IL1R2, PADI4, CSTA, EPCAM, TRIM6, NCF2, BNIP3, S100P, HCK, SLC4A1,
RASSF2, ARG1, GAPT, TYROBP, IGLL1, SERPINB10, MGAM, CPA3, TCN1, P2RX5, UBASH3A, RGL4, MPO, ITGAM, GRTP1, LST1, PCSK9, TSPAN2, HBM, HDC, GPAT3, TMEM158, DUSP6, MS4A3, DMXL2,
ALOX5AP, CD300LF, HSD11B2, SLC22A4, EPB41L3, PLPP4, WT1, BST1, SELENOP, ANKRD37, CA1, CPNE2, KRT13, BASP1, OLIG1, TMEM71, NKG7, ST3GAL6, TIMP2, P4HA1, CORO1A, ALDOC, FPR1, BCL2A1, PRG3,
GPR34, CASP1, CD48, PRAM1, SLC10A4, GFI1, HOOK1, EPSTI1, APOC1, HCP5, PSMB9, RETN, CLEC4A, CKAP4, NLRC3, MS4A2, FAM89A, IL10RA, AIG1, SPAG4, HLA-B, FAM107B, SERPINA1, NOD2, MT2A,
VSTM1, CLEC12A, TFEC, BSPRY, AKAP12, GSTM3, UPP1, SMAD7, ART4, LILRA2, DPY19L2, PHGDH, CR1L, SLPI, CDA, PLA2G7, EGFL7, ADORA3, SLC25A24, ELANE, TMEM45A, TMEM154, HLA-DRA, MMP2, TLE1,
PNMT, ALCAM, CXCR2, JAML, SLC30A1, KBTBD11, LRP11, RNASE3, IFI30, C1orf162, CNRIP1, PFKFB4, IL18R1, AIF1, CTSH, KIF26A, FPR2, ADRA2A, CYBA, ARL4C, MDFIC, PAQR9, UBXN10, CAPG, LYZ,
LIN7A, HEG1, CNKSR3, ANXA1, SLC22A15, EVI2B, SLCO3A1, NBL1, PPP1R16A, PLXND1, COTL1, RGS20, VIM, CEACAM4, FRY, PRSS23, ANXA6, SUCNR1, PAG1, KLF2, S1PR1, STON1, FHDC1, MYO1F, GALNT3,
LAT2, SMARCD3, ALAS2, RAB31, RGS19, AZU1, ZNF114, ZNF395, IL7, CABP7, ANPEP, MATCAP2, SLC30A10, NEURL1B, FRMD3, AQP3, CYTIP, ZNF165, SIGLEC5, SLC7A11, SAMD13, RFLNB, TRIM10, RYR3, RTN1,
HCST, CYTL1, HOXB6, ATP8B4, RAB27A, ITGB2, CEBPD, DEFA4, CD70, SPAG1, NLRC5, ZNF404, QPCT, FSCN1, SASH3, WFDC1, ENPP3, ASB9, TLR4, CEBPA, UBTD2, OPN3, DACH1, KCNJ2, IL13RA1,
CDC42EP3, SEC14L2, EVI2A, GCH1, DENND2D, MARCKS, IGSF6, SMPDL3A, PRG2, IFI16, ZSCAN16, LAIR1, WDR54, PIR, TGFBR3, IGFBP2, ALOX5, FLI1, PIMREG, HP, ITGAL, SERPINB1, PSTPIP1, AHRR, CSF3R,
SCARB2, PRKCD, GBE1, CAB39, SLC7A5, TRIM29, VSIR, TEX9, RARRES1, FBN1, PMP22, DMD, EGR2, CFP, SLC31A2, HLA-F, DPYD, LTF, RAB32, RPGRIP1L, SLC25A37, ELOVL3, ARMH1, POFUT4, TBC1D8,
IL6R, MUC1, GYPE, ZNF667, FNBP1, GDF11, HPGDS, PPP1R3C, CYP1B1, PDK1, IL18RAP, CEBPB, DYNC2I1, GNA15, ENO2, CTTNBP2, CD33, SEMA4A, ATXN1, TLR2, N4BP2L1, AZGP1, DSG2, LY96, SH3GL3,
CMBL, TRIB2, IFI27, FAM124B, ZNF160, CDH1, FAM117B, ATP7B, ERG, SALL2, SLC2A10, RUNDC3A, PLCL2, APOBEC3A, ZNF880, SLC26A2, HLA-C, TUBB2B, CFD, HLA-A, SLC2A6, CHST2, RNASE2CP, EGR1, GAS2,
HOXA9, LTC4S, CCL2, PARVG, STX3, C3AR1, CRIM1, ATP1B1, ABCB4, EMP2, HPS4, CCNA1, ANXA9, FGR, PLEKHA7, CDK6, ATM, HLA-E, EPHB4, HGD, S100A11, ANTXR2, CHAC1, CASP6, ZNF292,
NTNG2, CD69, DOCK10, PPFIA4, SLC16A9, WLS, LPXN, ASS1, APOE, ACP3, GALNT6, IL2RB, WDR31, TESC, IL17RB, MMD, GYPA, XPNPEP1, GBP3, EGLN3, SQOR, GCA, PGK1, GPNMB, ISYNA1,
RLN2, CCR1, TSPAN33, CLEC3B, B3GALNT1, HLX, USP44, INTU, KYNU, LGALS3BP, CLU, FAM162A, GLIPR1, QPRT, MGAT4A, FLT3, CD82, ADAMTS3, HLA-DQA1, GIMAP6, HDAC7, CXCL1, IFIT1, HIVEP2, NUDT4,
FYB1, SREBF1, SH3TC2, CDKN2AIP, H4C2, DENND1C, MARVELD2, CTSG, MIAT, SVIL, CXADR, NUDT13, SLC41A1, DYSF, GPI, TBC1D4, PHACTR1, KIF21B, SAT2, SORL1, ST3GAL5, PTPRCAP, WDFY4, FBXO16, ZNF566,
AKNA, TWSG1, MAN1C1, TET1, MTUS2, SDC4, ADAMDEC1, DDN, GCHFR, ERP27, CR1, THRB, ZC3H12C, TAF4B, PLCL1, LHFPL2, TCF4, EARS2, PXDN, NIPSNAP3B, LIF, ARHGAP12, CYLD, ERRFI1, TUBG2,
PRAG1, ACOT4, SAMSN1, ALDH1A1, MGAT4B, CLEC5A, AGPAT5, MICALL2, PPP1R14A, PIGV, PPP1R1B, EFHB, PPARA, SLC3A2, GALM, DLK1, CCL4, MS4A7, TES, PCYT1B, CD302, AGAP1, SLC22A16, PEX2, ICAM3,
AGPAT4, COQ8A, ATP2B4, DPP10, GSTP1, E2F5, TIMM13, HLA-DPA1, SERPINB6, RPL39L, KIT, EIF4E3, BTG2, ALDH5A1, LY75, EZR, AQP10, RAB20, GALNT14, MYO5A, NHSL3, IGFBP5, LILRB2, RAB3IP, RYBP
